Gene list: SMYD3
Species: Homo sapiens
Database: Harmonizome dataset LINCS L1000 CMAP CRISPR Knockout Consensus Signatures
Description: SET and MYND domain containing 3. This gene encodes a histone methyltransferase which functions in RNA polymerase II complexes by an interaction with a specific RNA helicase. Multiple transcript variants encoding different isoforms have been found for this gene. [provided by RefSeq, Dec 2011] (NCBI Entrez Gene Database, 64754)
Link: https://ncbi.nlm.nih.gov/gene/64754
Set type: gene perturbation
Association: gene-gene associations by differential expression of gene A following perturbation of gene B
Measurement: gene expression by L1000 assay

Increased expression (250):
GAPDH, GNAS, UCHL1, USP7, TUBB2A, NEBL, STEAP1, CCL20, RGS10, CXADR, CD52, MLF1, BEX1, IFI44L, COL6A3, BPHL, TNFAIP3, FAM171A1, CEMIP, CD9, LCK, GSTO1, EMP1, OXTR, SRD5A1,
DLK1, ROBO1, IKBKE, IFI44, CD3D, TCEAL9, CCNG1, SFTPA2, S100A10, NEDD9, MATN2, CD99, CSTB, ATF3, PEG10, PDLIM3, TYRP1, STK38L, GPNMB, TMEM255A, EMP2, UQCRH, COL1A2, KDM3A, DPYSL3,
WASHC3, LPXN, HEY1, ESD, SNHG32, THBS2, ACTA2, SPARC, CST6, NPM1, RCBTB2, FAM162A, PSMA6, ITM2A, LAMP3, AGR2, BEX4, ATP5F1C, RPS4Y1, CHI3L2, TM4SF1, COPS8, MYBPC1, PRKAR2B, FOXG1,
MAL, HLA-DQA1, LY96, TMEM14B, RPL26L1, GLO1, CAMK2N1, IL2RG, TUBB2B, BCAS1, UBB, SEC61B, FGG, DHRS7, SUPV3L1, LRRFIP1, IFIT1, MOXD1, COL6A1, TGFBI, BID, SPOCK2, MAB21L1, GTF2H5, GJA1,
ARPC3, AUTS2, YWHAZ, EPHB2, POU2AF1, LGALS3BP, SOX11, AZIN1, FNTA, LEF1, ATP9A, CLIC1, COL5A2, PMAIP1, NELL2, CIAO3, ID4, HOXB13, GLRX, GEM, NVL, ZNF277, BHLHE41, ATP6V1D, SH3BGR,
GPRC5A, PNRC1, ZDHHC6, NSA2, SLC7A11, EGR2, CST1, ACP6, MMP13, OSGIN1, AP3S1, GM2A, PRKCA, KLF6, PSIP1, EYA1, MARCKSL1, POSTN, VEGFA, SH3GLB1, GREB1, SFTPD, NRN1, ANXA1, GOLGA7,
TYR, CARMIL1, UBE2NL, AFP, FN1, ADPRM, C11orf58, GPC3, IGBP1, BIRC7, OAS1, CNN1, WIF1, H2AC6, CDKN1A, COX7A2L, ACOT13, PHF11, TDP2, QPCT, IGFBP5, SERP1, S100A7, NDRG1, SPAG16,
TRPV2, RND1, ACOX2, CD8A, FOXF2, TCEAL2, MYO1D, YIPF5, CYP4B1, LAMTOR3, MAPKAPK5-AS1, PCOLCE2, CNIH1, PITX3, ITM2C, PSAP, BZW1, HPGD, PCP4, BTG3, TREM1, MX1, AMDHD2, GGH, NSG1,
MLPH, PKIA, ZBED8, PRKCB, DACH1, GDF15, GP1BB, NPEPL1, ARMC9, EIF3H, LTB, SH3GL3, ACP3, CSNK2B, ERH, A2M, LYRM4, POPDC3, VLDLR, CHKB, SIX1, EXPH5, PMEPA1, PMEL, BEX3,
SQLE, TUBA1A, GDI2, COLEC12, IFT70A, PSMB3, FMO5, SCG5, CHRNA3, ZNF410, EGFL6, LEFTY1, SLC25A46, PABPC3, FAM114A1, HACD1, PEG3, PLIN3, RAP2A, SLC16A4, MSH3, ITGA5, DUOX2, CMPK1, MXI1

Decreased expression (250):
DNAJA3, CHEK2, NOTCH1, MAMLD1, PROM1, MT1E, KAZN, TSPAN13, MT1G, SPINT2, GPX3, NNMT, CD40, AQP1, IKZF1, ADGRG6, CLU, HHEX, MGLL, ACKR3, CA2, PRDX2, CXCL6, CASP2, ZBTB20,
SIK1, SLC3A1, MT1H, BTBD3, LTBP2, ELANE, TGFBR2, IGFBP4, KRT17, CDC20, NOTCH2NLA, KRT14, MT1F, UGCG, TACSTD2, VTCN1, CASP10, TMT1A, SYNE2, RAP1GAP2, MT1M, DEFB1, PLXNB2, ABCC5, CYBA,
CDC25B, PILRB, TCN1, SLC26A2, LSM5, QDPR, FGFR3, KRT19, SQOR, CROCCP2, RPIA, GPAA1, TFPI, RARRES1, FEN1, SLC6A8, MT1X, ANPEP, MT1HL1, ARHGAP29, MCM5, IDO1, GSTM3, ALDH1A1, PLTP,
ADCY3, MAP7, LAMA5, PNISR, RBM38, SYNGR3, FASN, CLDN1, SFN, MRPL12, SLC43A3, KRT8, CCL8, SFRP1, LMNB2, SDF4, SLC37A4, NT5E, SLC22A5, GRAMD4, IMPA2, LAPTM4B, CCNL2, DCXR, ELK3,
CRYAB, SDC4, MTCL1, EIF5A, SLC27A2, AZU1, GALC, CRP, BICC1, TXLNA, KRT7, CXCL9, SHMT1, NOTCH2, IDE, CHST15, ADCY9, EXOSC4, ENPP2, FBN1, TNFRSF25, PLXNB1, PLK2, SLC25A37, TNFAIP2,
QKI, TTC28, SRGAP3, SCRIB, CXCR4, FANCI, GOLGA8H, NBPF10, DNMT1, MCM2, ACTN4, GAS6, DAPK1, SNRNP70, ENPEP, EHBP1L1, WDR13, LY6E, HES1, RASIP1, SACS, NXN, EIF4G3, HELLS, ZHX2,
MS4A6A, NLRP2, DPAGT1, NUP210, NRCAM, MYO5C, RHOD, EML3, SLC17A3, PFKL, ERG, TST, DGKZ, GNA11, GTSE1, AQP3, CDCP1, P4HB, PRC1, SUV39H1, SLC24A3, MARCHF8, PHACTR2, HSPB8, ASRGL1,
KRT5, TRIM37, CNOT4, GLA, FANCG, HIC2, CCNF, XK, CARD10, MS4A4A, CTSG, MYBL1, KCNJ16, KLHL21, CDC7, STOM, HAUS7, KLF11, SAMD4A, NUCB1, SLC75A1, ATP2A3, HTATIP2, BIN1, CRISP3,
MT2A, GAS1, SKIC2, MYBL2, ZMIZ1, TCIM, MEN1, ACO2, DMXL2, CDH3, REX1BD, RBBP8, PRKCZ, KANK1, GZMB, SLC30A1, KRT18, SIDT2, SOCS1, PFAS, KIF18B, GSTA1, WSB1, CYP27B1, APOBEC3B,
FAM3C, SRM, EHHADH, NR1H3, NETO2, ATP8B4, SLA, EIF4ENIF1, PRKCSH, EPS8L2, PSTPIP2, KLC2, RNPS1, VAMP8, PDE2A, CENPX, BAD, VPS13C, SLC3A2, LUC7L3, CFD, SRRT, P4HTM, AOX1, OGT
